# MGS463 Human male age21y vast lat post 4h resistance training v pre training GSE28422

Organism: Homo sapiens
Source: Enrichr library SysMyo Muscle Gene Sets
Set type: genes differentially expressed in disease samples or models against controls
Resource: http://sys-myo.rhcloud.com/

Up-regulated or higher (188):
ABCB4 ABHD2 ABRA AC104134.2 AGO2 AKIRIN2 ALPK3 AMD1 ANGPTL2 ANKRD1 ARF6 ARHGAP17 ASB5 ATF3 ATOH8 B3GNT5 BCAR1 BEND3 C11orf24 CCDC136 CDC37L1 CDK4 CDKN1A CHD1L CHST15
CHST3 CNOT9 COA7 CORO1C CPEB4 CREB5 CRK CRY1 CYLD CYRIA DAPK3 DDIT3 DGKD DIAPH1 DLGAP4 DNAJA4 DNMBP DOK7 DOP1B DOT1L DUSP14 DUSP16 DUSP8 DYNLT1 E2F3
EEIG1 EGR1 EIF2AK3 EIF4E ENAH ETS2 FAM110B FBXO3 FBXO34 FJX1 FKBP5 FLNC FNIP2 FOXO1 FRMD3 GABARAPL1 GADD45B GANC GAREM1 GPAT3 GSDME HBEGF HEY1 HOMER2 HSPA1A
HSPA1B HSPB7 HSPB8 IFRD1 IL6R ITGA7 JUND KIAA0232 KIAA1191 KIAA1217 KLHL34 KLHL40 KPNA1 LA16C-380H5.5 LAPTM4B LARGE-AS1 LIMS1 LINC00624 LINC01128 LMCD1 LMOD2 LONRF2 LONRF3 LRRC52 LRRC8B
MAFF MAP3K14 MAP3K8 MAP3K9 MAST4 MBP MFGE8 MIDN MIR17HG MYC MYOM3 NFIL3 NR4A1 NR4A3 NT5DC3 NULL11 OSBPL9 P4HA1 PAQR9 PIM1 PLEKHO1 PLIN2 PNO1 PPARGC1A PPFIA4
PPM1D PPP1R27 PRKAG2 PRKG1 PTPN14 RAD9B RARA RELT RHOBTB2 RND3 RNF115 RNF34 RP11-259K5.2 RP11-876N24.4 RP13-270P17.2 RP13-270P17.3 RRAD RRAS2 RUBCN SAMD4A SCN3B SDC4 SEC24A SERTAD1 SGMS2
SIPA1L3 SLC16A6 SLC22A5 SLC25A25 SLC25A33 SLC38A7 SLC66A1 SLCO2A1 SNN SOCS7 SORBS1 SPEN SRPK2 ST6GALNAC3 STRIP2 STX3 SYNJ2 TBC1D1 TGFB2 THBD THOC6 TIAM2 TMEM108-AS1 TMT1B TNFRSF12A
TP53BP2 UBA2 USP2 USP28 VEGFA VGLL2 WDR1 XIRP1 ZBTB43 ZC3H12A ZCCHC2 ZNF385B ZNF507

Study: GSE28422
